# Bucladesine

Organism: Homo sapiens
Source: Enrichr library LINCS L1000 Chem Pert Consensus Sigs
Set type: genes differentially expressed after treatment with a drug or compound
Resource: https://maayanlab.cloud/sigcom-lincs/#/Download

Up-regulated or higher (247):
HS2ST1, DLX2, COL3A1, PTCH1, CDC7, CCNA2, FBLN1, PNN, IPO13, TIMM17A, CIAPIN1, ERMP1, DNAJA1, DTL, LPAR2, LTB, ATP1B3, BICC1, HELLS, PRKAR2B, FASTKD5, ELANE, LARS2, PAEP, MRPL19,
NOTCH2, MTERF3, PFAS, TMEM165, APBA2, HBD, LUM, TIA1, NVL, CGA, SHLD2, SERPINE2, PIK3C2B, CANT1, GINS1, NXN, CCDC86, POGLUT2, LMNB1, HOXC10, GNPTAB, NCALD, SLC30A1, SPON1, SPP1,
TIMM13, STK32B, HBB, ADCY9, NOP56, HMG20B, PCLAF, IGF1, TM9SF3, JCHAIN, TNS3, REV1, SP3, MSL1, CDK1, DEGS1, C7, SUV39H1, MYH10, CDC45, MCM10, LAMB1, PTPN3, PON2, PTGER2,
MECOM, AMIGO2, YME1L1, NUSAP1, ESR1, CDC25A, NR2F1, WNT5A, METTL9, DNAJA3, SCGB1D2, PDGFC, ORC1, PTDSS1, TK1, WFDC1, ESF1, EXT1, EHD3, NR2F2, GPR171, AFG2B, SNRNP25, BMI1, PPARG,
RAD54B, CXCL1, NFATC2IP, SCD5, SEPHS2, NNMT, LMNB2, PLIN2, TSPAN12, CP, NIPA2, LGALS3BP, ASPN, CEP55, GNG11, TYMS, HOXB2, PDE4D, CNP, SLC20A1, DCPH1, CDS2, RABEP2, NELL2, CEBPA,
GTSE1, CELSR1, EIF5B, OPN3, LAPTM4B, MCM2, HOXC6, POLG2, SLC26A2, MAN1A2, NAT1, SLC3A1, POLR3K, CTBP2, MCM6, BST2, RANBP6, TXNDC9, RBM34, SAC3D1, SCRIB, ELAC2, CLIC5, VAMP1, JADE1,
SEMA3C, LAMP5, LBR, G3BP2, TCF4, CDC20, BTBD3, TFPI2, MYBL1, CXCL14, NID1, KIF11, CYTIP, RRM2, MSLN, EXO1, SFRP1, KIF20A, SOSTDC1, YTHDF2, HOXB6, HOXB7, KIF18B, EPHA3, ABCD3,
PCNA, FBXO5, PDE10A, CTBP1, STUB1, RUNX3, NEFH, LRRC17, MPO, NRIP1, NME3, MITF, WT1, GLYR1, CHSY1, KIF2A, CXCL13, NID2, SFPQ, PMCH, HMGN3, ITIH5, SLC4A2, PEG10, FRZB,
SCNN1A, DNMT1, MTF2, PHACTR2, MTDH, CXCL2, OSBPL10, CYTL1, PTPRM, KIF5B, FEN1, RRM1, RANBP2, CPS1, GGCT, ZWINT, LIMS1, SACM1L, TOP2A, NFATC4, PRAME, LEF1, RAB8A, MINPP1, NPTX2,
SOX17, NPTX1, CPT1A, NAA15, DEPDC1, SLPI, GOLM1, RFX5, HNRNPA2B1, NTS, CEACAM5, LSM5, LSM6, SPDL1, BMPR1A, POLE2, TRIM14, EDRF1, CILP, LEPROTL1, C3, SCGB2A1

Down-regulated or lower (241):
ABHD4, ACP6, ACSS3, ADIRF, AK4, AKR1A1, ALCAM, ALDH2, ALDH5A1, ANXA3, ANXA5, AP1S2, APLP2, APOC2, APOLD1, ARMCX1, ARRB2, ASNS, ASS1, ATF3, ATF4, BAALC, BCAS3, BEX4, C5AR1,
CALCOCO2, CAPG, CAPRIN2, CCNB1IP1, CD14, CD86, CD9, CDK5RAP3, CDKN1A, CEBPB, CEBPG, CEMIP, CES1, CETN2, CHAC1, CHI3L1, CHI3L2, CIAO2B, CLDN7, CLIC3, CLU, CNN3, CRABP1, CRYAB, CRYL1,
CSRP2, CST3, CSTA, CXCL10, CXCL11, CYP1A1, CYP51A1, DAP, DAZAP2, DDIT3, DDIT4, DEPP1, DHCR7, DKK1, DNAJB9, DOK5, DPYD, DPYSL2, DUSP1, DUSP2, DUSP5, EFNB2, EGR1, EGR3, EIF4EBP1,
ENO2, ESD, F2RL1, F3, FABP7, FADS1, FAM107A, FAR2, FCGBP, FCGR2A, FCGR2C, FCGRT, FGFR3, FGGY, FHL1, FOS, FOSB, FOSL1, FOXN3, FST, GADD45A, GATA3, GATM, GBP2, GCA,
GFAP, GLUD2, GLUL, GPX3, GRB10, GRB7, GRN, GSTZ1, GUK1, HERPUD1, HLA-DQA1, HMGCS1, HMOX1, HNRNPH2, HSBP1, HSPA6, ICAM2, IFI27, IFITM1, IFT20, IGFBP6, IL1A, IL1RN, IL2RG, INSIG1,
IRF6, IRS2, ISG20, ITGB4, JUNB, KDM3A, KLF2, KLF4, KLF6, KLF9, KLHL24, KRT81, KYNU, LAMP3, LBH, LCK, LDLR, LSS, LTA4H, LTBP2, MAFB, MAP1LC3B, MGAM, MLF1, MMP1,
MS4A4A, MS4A6A, MSMO1, MYO1B, NCF2, NEBL, NPC1, NPC2, NR4A1, NUPR1, P2RY13, PAN2, PCK2, PCOLCE2, PDP1, PENK, PER1, PFKL, PHGDH, PHYH, PKIA, PLEKHB1, PLEKHM1, PLVAP, PMAIP1,
PNMA2, PPP1R13L, PPP1R15A, PRR7, PRSS3, PRUNE2, PSMB8, PSMB9, PSMD10, PTGER4, PTX3, RABGAP1L, RCAN1, RCBTB2, RHOB, RHOC, RIOK3, RNASE6, RND3, RPS5, RRAGD, RRAS, RUBCNL, S100A10, S100A14,
SC5D, SCD, SCPEP1, SCRG1, SDCBP, SERPINA3, SERPINB2, SESN1, SH3BGR, SH3GLB2, SLC39A4, SLC3A2, SLC67A1, SLC7A11, SNX11, SPINT2, SQLE, SQSTM1, SREBF2, STC2, STK38L, STX12, TAGLN2, TF, TFF1,
THBD, TJP2, TLR4, TMBIM1, TPBG, TSC22D3, TUBB2A, TUFT1, TXNIP, UPP1, VAT1, VSIG4, WBP2, WDR45, WIPI1, ZFP36
